RPS6KB1 knockdown 96h MCF7
Homo sapiens, Enrichr library L1000 Kinase and GPCR Perturbations

Set type: genes differentially expressed after knockdown, knockout, mutation or overexpression of the named gene
Resource: https://clue.io/

Up-regulated or higher (300):
CEP97, MEP1B, MELTF, ZNF385D, AMOT, CCDC87, MC5R, ARMCX4, RCVRN, SLC16A8, DKFZP434C153, FAM224A, ZKSCAN8, TSKS, NRL, SCAND2P, TSPY1, MTSS2, ZNF518A, LOC100093698, VPS53, RPL29, FGF17, PAFAH1B2, MAGEC2,
IKZF2, MKRN3, MRTFA, ZC3HAV1, HSD17B3, DDO, UNC5C, GPR85, ITGB1, KCMF1, AFF2, MC2R, HAP1, BEST2, OR1A1, KAT6A, TMEM209, KLHL21, PACC1, PAIP1, CDKL2, CHRNB3, ZNF236, MYOD1, CBX8,
FGF23, YTHDF2, S100PBP, HCFC2, TEX15, GPR107, BTRC, ZNF460, CADM3, CBLN1, CACNB2, GJC1, S1PR2, ZC2HC1C, RPS16, MS4A5, XIAP, PDAP1, LRP6, LOC100130331, GDF11, HIF3A, ADCYAP1R1, LPGAT1, TMEM212,
TNP1, SIGLEC6, DUSP21, TCP11, DNAJB1, MFAP3L, DYNC2LI1, GPR45, PHF7, H2BC11, LOC441601, TPT1, RPS13, LPCAT3, SLC25A4, LINC00474, RPS18, KCNA2, DCAF1, ZNF484, ADAMTSL3, TYW2, SP4, QPCTL, TMLHE,
CEP41, LINC00115, SLC9A3, PCCB, INCENP, GRIP2, MCF2, PDK3, IL33R, HYDIN, ATG3, NPFFR1, LINC00837, ACSBG2, WWP2, DBT, CLTC, CETN1, F2RL2, FOXD2, DR1, IRS4, OR2C1, SLC6A16, DNM1,
RDH14, IPPK, BOK, ACTG1, MTM1, ZHX3, HERC2P3, RBM48, DLG1, HTT, ADAM18, PDHX, RPL13A, IFNA2, RPS6KA6, NSD3, SYCP1, PPP1R2C, ADAM5, EFR3B, ARFIP2, MAP2K2, TRPC3, RER1, PLA2G2E,
VIPR2, POLR2A, SPO11, GP5, SYDE1, ARMC8, RMND5A, LOC100272228, DMRT1, LIN7B, OR1G1, SDHB, GRIK1, EML3, CFAP74, PHF3, USP34, ZNF44, GEMIN7, AGRP, NDUFB2, NDST4, CDK6, KMT2A, TSBP1,
RPL23A, CCDC28B, NPHP1, GRM6, GPD2, KLHL27, ANKMY1, ABCG4, RPL24, PI15, IFT74, GPR50, CYP2U1, STAMBPL1, SLC25A6, EFCAB6, GPR153, PEX5, CRYBB3, OR1E1, TP53TG5, IZUMO4, USP6, CHRNE, NNT,
PPM1A, RPS24, ASIP, FOXN3-AS2, RPLP1, NIPBL, IFT54, CYLC1, RRH, GUCY1A2, GPR52, MAP2K5, PRDM5, ONECUT1, ID2B, SBNO1, CCR10, WASHC5, ITGB3, RASSF8, OSGEPL1, MGAT5, LOC51145, WNT11, MBD2,
TNR, MADCAM1, RFX2, SMPD1, ZNF324B, TMCO1, PDHA2, DLGAP1, STRN, UBE3A, PCDHB6, KEAP1, DNAH2, CNTN6, SMG6, PLAC4, ASCL3, PCDHGC3, TRPM6, MYLK3, KCNA4, CA7, EYA3, B3GAT3, GABARAPL3,
P2RY1, ANKRD7, CDC14A, RNF8, BRS3, PMS2P4, SYT13, RRAGB, RCE1, UBQLN3, ADAM20, CIAO1, H4C6, AMBRA1, DRC11, SSX3, LATS1, RAN, GSTCD, RFPL3S, DNAH9, LDHAL6B, KIT, RERE, OTOF,
OTOR, KCNA5, FMO6P, OR2H1, ZPBP, TEX11, CIB2, COL19A1, RREB1, CADM4, CST8, MTNR1A, NPY6RP, KCNMB2, CNNM2, ACRV1, NOS1, TRAPPC3, H3C6, HS3ST3B1, ARHGEF5, SLC5A7, LOC100131510, CCDC7, FMO4

Down-regulated or lower (300):
ACD, ACOXL, ADAM8, ADAMTS2, ADAMTS20, ADAMTS6, ADGRV1, ADM2, ADRA1A, ADRA1D, AFF3, AMELX, ANXA2P3, AP3B1, AP4M1, ARHGAP1, ARSD, ATF2, ATP2B3, ATXN7L1, B3GALT5, BAIAP2, C10orf95, C13ORF41, C14ORF56,
C3orf36, CAMKK2, CAPN10, CCAR2, CCDC177, CCDC33, CCDC82, CCKAR, CCL7, CCT8, CCZ1, CD101, CD300C, CDKL5, CELSR1, CEMP1, CFAP68, CGREF1, CHM, CHRM5, CHRNA10, CHRNA4, CHRND, CNGB1, CNKSR2,
COPA, CRHR1, CRHR2, CSN1S1, CTAGE11P, CYP2F1, DCAF4, DCAKD, DCLK2, DFFB, DKFZP434A062, DLK2, DPF1, DRP2, ELK4, ELOA2, EPRS1, ERC2-IT1, ERP29, ESRRB, EXOG, EXOSC1, FAM120A, FAM204A, FAM215A,
FCAR, FGF16, FGF6, FOXE3, FOXN1, FOXP3, FPR2, FRMPD4, G3BP1, GART, GDF15, GET1, GFOD1, GIPR, GIT2, GJA5, GMPPA, GNAT1, GNGT1, GNPAT, GPR31, GPR32, GPR68, GRID2, GRIN2B,
GTF3C2, GTPBP10, GUCY2F, H3C12, HAO2, HCN4, HCRTR1, HECW1, HEYL, HGH1, HLA-DOA, HNF1A, HNMT, HOXD12, HR44, HSF4, HTR1D, HTR7P1, IBSP, ICA1, ICOSLG, IFNA10, IFRD2, IKZF1, IL17A,
IL23A, IL9R, INTS15, IQSEC2, JAK3, JMJD4, JPH2, KATNB1, KCNB2, KCNK13, KCNV1, KIAA0509, KIAA1654, KIR2DL1, KIR3DL1, KLK15, KNL1, KRT35, KRTAP1-3, KRTAP5-9, LAMB4, LBX1, LCOR, LCT, LGALS14,
LILRA6, LOC100131532, LOC100287483, LOC1720, LYPLA2P1, LZTS1, MAGEC3, MAP2K7, MAU2, MCHR1, MED27, METTL25B, MIP, MOS, MRPS18C, MUSK, MYC, MYCT1, MYO7B, NCKIPSD, NCR1, NDUFAF5, NEUROD4, NEUROG2, NLRP1,
NLRP3, NOC4L, NPFF, NR2E3, NR2F6, NUDT7, OR1F2P, OR7A17, OSM, PAX4, PBOV1, PCDHB1, PCDHGA11, PCDHGB6, PDE12, PDE7B, PDLIM5, PHLDB1, PIK3R5, PLEKHG3, POFUT2, POU4F3, PPIAL4A, PPIL6, PRAMEF12,
PRDM4, PRO2964, PRR3, PSORS1C1, PSTPIP1, PTBP1, PTH, PVT1, PYCR1, PYGO1, RAB3GAP2, RAB9BP1, RBMY2FP, RECQL5, RFX3, RGR, RGS11, RNF41, RPL34, RPS3A, RS1, RTEL1, S100A5, S100G, SARDH,
SCLY, SCN8A, SCRT1, SEC14L3, SEC24D, SHANK1, SIGLEC7, SIGLEC9, SLC22A11, SLC22A13, SLC22A8, SLC25A42, SLC28A1, SLC34A1, SLC38A7, SLC5A12, SLC5A2, SLC5A5, SLC6A6, SMAD5-AS1, SNRPD1, SOCS3, SOX1, SOX14, SP3P,
SSR2, TAB1, TAFAZZIN, TAS2R4, TAS2R7, TBCD, TBL1Y, TBL3, TBR1, TCP10L3, TEF, THOC6, TIMM9, TLL1, TLN2, TMEM151B, TNFRSF4, TNFSF8, TNP2, TOP3B, TP53AIP1, TP53I11, TP73, TPD52L2, TRADD,
TRAPPC11, TRBV10-2, TREML2, TRGV5, TRIM17, TRPM1, TUBGCP2, UBE2I, USP49, UTP14A, VGLL3, VHL, VPS26C, VPS72, XPNPEP1, XRCC4, ZFR2, ZMYM4, ZNF154, ZNF276, ZNF335, ZNF343, ZNF408, ZNF41, ZNF79
